Organism: Homo sapiens
Source: Harmonizome dataset LINCS L1000 CMAP Signatures of Differentially Expressed Genes for Small Molecules
Set type: small molecule perturbation
Association: gene-small molecule associations by differential expression of gene following small molecule perturbation
Measurement: gene expression by L1000 assay

Increased expression (93):
1060P11.3 ACAT2 ADGRG1 AHSP AKR1C3 ALAS2 ALDOC ASS1 AZU1 BCL11A BHLHE41 BPHL C14orf132 CA1 CD36 CD46 CDC50B CDH11 CDK14 CFD CLU COXFA4L2 CPA3 CPE CRABP2
CYP51A1 DENND1B DHCR24 DHCR7 EBP ELANE ELOVL6 ERG28 FADS1 FADS2 FAM117A FDFT1 FDPS GABBR2 GM2A GRN GSTA1 H2BC8 HMGCR HMGCS1 HMOX1 HNMT IDH1 IDI1 IGFBP2
IGL INSIG1 IRF9 LAMP2 LDLR LSS MEIS1 MNDA MSMO1 MTSS1 MXI1 N4BP2L1 NSDHL NTRK2 PCSK1N PDZK1IP1 PIK3CA PLCB1 PLPP3 PPP1R3C PRUNE2 PSMF1 PTN PYCARD RPS4Y1
SC5D SCD SELENOP SERPINA1 SH3YL1 SLC37A4 SLC5A3 SLC6A8 SNX7 SPP1 SQLE SQSTM1 ST3GAL5 TM7SF2 TMEM97 TMT1A TPP1 TUBB6

Decreased expression (63):
- ACD (ACD shelterin complex subunit and telomerase recruitment factor)
- AREG (amphiregulin)
- BIK (BCL2 interacting killer)
- CAVIN1 (caveolae associated protein 1)
- CCL2 (C-C motif chemokine ligand 2)
- CCN1 (cellular communication network factor 1)
- CDC42 (cell division cycle 42)
- CDH2 (cadherin 2)
- CFLAR (CASP8 and FADD like apoptosis regulator)
- COL5A1 (collagen type V alpha 1 chain)
- COX11 (cytochrome c oxidase copper chaperone COX11)
- CXCL8 (C-X-C motif chemokine ligand 8)
- DDX21 (DExD-box helicase 21)
- DIMT1 (DIM1 rRNA methyltransferase and ribosome maturation factor)
- DLC1 (DLC1 Rho GTPase activating protein)
- DUSP1 (dual specificity phosphatase 1)
- EDN1 (endothelin 1)
- EFNB2 (ephrin B2)
- EGF (epidermal growth factor)
- EIF5A (eukaryotic translation initiation factor 5A)
- ENC1 (ectodermal-neural cortex 1)
- F3 (coagulation factor III, tissue factor)
- FABP5 (fatty acid binding protein 5)
- FKBP14 (FKBP prolyl isomerase 14)
- FOLR1 (folate receptor alpha)
- FOSB (FosB proto-oncogene, AP-1 transcription factor subunit)
- FYB1 (FYN binding protein 1)
- GPRC5A (G protein-coupled receptor class C group 5 member A)
- GTF2A2 (general transcription factor IIA subunit 2)
- HES1 (hes family bHLH transcription factor 1)
- IL6ST (interleukin 6 cytokine family signal transducer)
- JMJD6 (jumonji domain containing 6, arginine demethylase and lysine hydroxylase)
- JUNB (JunB proto-oncogene, AP-1 transcription factor subunit)
- KRT10 (keratin 10)
- LEF1 (lymphoid enhancer binding factor 1)
- LOX (lysyl oxidase)
- ME2 (malic enzyme 2)
- MIR22HG (MIR22 host gene)
- MITF (melanocyte inducing transcription factor)
- MYL9 (myosin light chain 9)
- NEDD9 (neural precursor cell expressed, developmentally down-regulated 9)
- NFKBIA (NFKB inhibitor alpha)
- NPY (neuropeptide Y)
- NR4A2 (nuclear receptor subfamily 4 group A member 2)
- PDLIM3 (PDZ and LIM domain 3)
- PIN1 (peptidylprolyl cis/trans isomerase, NIMA-interacting 1)
- PLA2G2A (phospholipase A2 group IIA)
- PLK2 (polo like kinase 2)
- PLS1 (plastin 1)
- PMEPA1 (prostate transmembrane protein, androgen induced 1)
- RCAN1 (regulator of calcineurin 1)
- RIOX2 (ribosomal oxygenase 2)
- SERPINE1 (serpin family E member 1)
- SIK1 (salt inducible kinase 1)
- SLC12A2 (solute carrier family 12 member 2)
- SLC25A46 (solute carrier family 25 member 46)
- SLC39A14 (solute carrier family 39 member 14)
- TCIM (transcriptional and immune response regulator)
- THBS1 (thrombospondin 1)
- TNFAIP3 (TNF alpha induced protein 3)
- TSPAN8 (tetraspanin 8)
- YTHDF1 (YTH N6-methyladenosine RNA binding protein F1)
- ZBTB38 (zinc finger and BTB domain containing 38)

Set: BRD-K93480852_KN-93_HA1E_24.0_h_10.0_um
